# mefenamic acid-1821

Organism: Homo sapiens
Source: Harmonizome dataset CMAP Signatures of Differentially Expressed Genes for Small Molecules
Set type: small molecule perturbation
Association: gene-small molecule associations by differential expression of gene following small molecule perturbation
Measurement: gene expression by microarray

Increased expression (97):
- RPUSD2 (RNA pseudouridine synthase domain containing 2)
- FCF1 (FCF1 rRNA-processing protein)
- CEP68 (centrosomal protein 68)
- CCNA1 (cyclin A1)
- LIME1 (Lck interacting transmembrane adaptor 1)
- MTUS1 (microtubule associated scaffold protein 1)
- FGF5 (fibroblast growth factor 5)
- MED28 (mediator complex subunit 28)
- TDRD3 (tudor domain containing 3)
- CASP8 (caspase 8)
- SCN1B (sodium voltage-gated channel beta subunit 1)
- LMAN1 (lectin, mannose binding 1)
- PPFIA1 (PPFI scaffold protein A1)
- ST6GALNAC2 (ST6 N-acetylgalactosaminide alpha-2,6-sialyltransferase 2)
- PEX14 (peroxisomal biogenesis factor 14)
- RPS4Y1 (ribosomal protein S4 Y-linked 1)
- PRRG2 (proline rich and Gla domain 2)
- AKAP13 (A-kinase anchoring protein 13)
- GTSE1 (G2 and S-phase expressed 1)
- LYL1 (LYL1 basic helix-loop-helix family member)
- KDM7A (lysine demethylase 7A)
- ABCA1 (ATP binding cassette subfamily A member 1)
- SEC23A (SEC23 homolog A, COPII component)
- MLYCD (malonyl-CoA decarboxylase)
- SLC1A1 (solute carrier family 1 member 1)
- UTP18 (UTP18 small subunit processome component)
- ATP6V1C1 (ATPase H+ transporting V1 subunit C1)
- OSMR (oncostatin M receptor)
- MAGEF1 (MAGE family member F1)
- IL32 (interleukin 32)
- ELOVL6 (ELOVL fatty acid elongase 6)
- NCBP3 (nuclear cap binding subunit 3)
- TRIM2 (tripartite motif containing 2)
- TNFRSF25 (TNF receptor superfamily member 25)
- PTPN11 (protein tyrosine phosphatase non-receptor type 11)
- RAB27A (RAB27A, member RAS oncogene family)
- CDH1 (cadherin 1)
- HSPA4 (heat shock protein family A (Hsp70) member 4)
- ATG3 (autophagy related 3)
- SGPP1 (sphingosine-1-phosphate phosphatase 1)
- RDX (radixin)
- TRPC1 (transient receptor potential cation channel subfamily C member 1)
- SUGP2 (SURP and G-patch domain containing 2)
- ZHX3 (zinc fingers and homeoboxes 3)
- MAX (MYC associated transcriptional regulator X)
- CDC42EP1 (CDC42 effector protein 1)
- KRT86 (keratin 86)
- EYA4 (EYA transcriptional coactivator and phosphatase 4)
- JAK2 (Janus kinase 2)
- AKR1B10 (aldo-keto reductase family 1 member B10)
- TFAP2C (transcription factor AP-2 gamma)
- PAFAH2 (platelet activating factor acetylhydrolase 2)
- CWC25 (CWC25 spliceosome associated protein)
- SQLE (squalene epoxidase)
- ROCK2 (Rho associated coiled-coil containing protein kinase 2)
- ANGPTL4 (angiopoietin like 4)
- MFSD6 (major facilitator superfamily domain containing 6)
- DBT (dihydrolipoamide branched chain transacylase E2)
- NEDD9 (neural precursor cell expressed, developmentally down-regulated 9)
- CCN3 (cellular communication network factor 3)
- SCAF4 (SR-related CTD associated factor 4)
- FANCF (FA complementation group F)
- GAMT (guanidinoacetate N-methyltransferase)
- CHN2 (chimerin 2)
- ASF1A (anti-silencing function 1A histone chaperone)
- ARHGAP10 (Rho GTPase activating protein 10)
- SLC39A9 (solute carrier family 39 member 9)
- KRT33A (keratin 33A)
- PGAP1 (post-GPI attachment to proteins inositol deacylase 1)
- TFAP4 (transcription factor AP-4)
- AQP3 (aquaporin 3 (Gill blood group))
- MINDY3 (MINDY lysine 48 deubiquitinase 3)
- VGLL3 (vestigial like family member 3)
- BATF3 (basic leucine zipper ATF-like transcription factor 3)
- SH3TC2 (SH3 domain and tetratricopeptide repeats 2)
- TRIOBP (TRIO and F-actin binding protein)
- JMJD6 (jumonji domain containing 6, arginine demethylase and lysine hydroxylase)
- CCDC88C (coiled-coil and HOOK domain protein 88C)
- FGF1 (fibroblast growth factor 1)
- HAUS5 (HAUS augmin like complex subunit 5)
- TRAF3IP2 (TRAF3 interacting protein 2)
- NSD2 (nuclear receptor binding SET domain protein 2)
- TUBGCP3 (tubulin gamma complex component 3)
- RARS1 (arginyl-tRNA synthetase 1)
- STK17B (serine/threonine kinase 17b)
- SERPINA1 (serpin family A member 1)
- LYPD3 (LY6/PLAUR domain containing 3)
- CITED2 (Cbp/p300 interacting transactivator with ED-rich tail 2)
- TMPO (thymopoietin)
- MINK1 (misshapen like kinase 1)
- SCYL3 (SCY1 like pseudokinase 3)
- CLIC4 (CLIC family member 4)
- DEAF1 (DEAF1 transcription factor)
- TBC1D8B (TBC1 domain family member 8B)
- CNOT3 (CCR4-NOT transcription complex subunit 3)
- SLC23A2 (solute carrier family 23 member 2)
- SLC4A3 (solute carrier family 4 member 3)

Decreased expression (99):
ALG12 ANAPC2 ANKZF1 ARHGAP45 BTBD2 C1R C8ORF60 CA5BP1 CALCOCO1 CAMK1 CGREF1 CHKB CHST12 CINP CPEB1 CSPP1 CTSF DCLRE1A DHRS9 DNMBP DUSP8 EIF5A2 EPHX2 EPPK1 FA2H
FANCE GAL3ST4 GBF1 GIT1 H3C2 HERC6 HOXC13 HPS4 HSF2BP IFI6 IFT22 IL4R KCNMB3 KIAA0894 KIFC3 LAMC3 LIMS2 LMNB1 LRP5L LZTR1 MAPK12 MCMBP ME3 MGC12488 MITF
NCS1 NFKBIL1 NT5DC3 NUBP2 NUDT11 PARP3 PGGT1B PLD2 PLD3 PLEKHF1 PLEKHG6 PTPN13 PTPN14 RPGR RPRD2 SAMD9 SCML2 SFT2D2 SHPK SLC39A7 SMA4 SMPDL3B SPAG4 SPATA2L SPSB1
STAG3L4 STEEP1 STK16 STX1A TCTN2 TRMU TUBG2 UAP1L1 UBTD1 YJU2 YJU2B ZDHHC18 ZFYVE16 ZNF160 ZNF215 ZNF282 ZNF32 ZNF324 ZNF571 ZNF629 ZNF747 ZNF76 ZNF767P ZNF862
